Set: CPC008 HT29 6H-ncgc00241435-01-10.0
Species: Homo sapiens
Database: Enrichr library LINCS L1000 Chem Pert
Set type: genes differentially expressed after treatment with a drug or compound
Resource: https://clue.io/

Up-regulated or higher (10):
BABAM2, MNAT1, BTC, CD7, CERS4, DNAJC4, HSPH1, MELK, CCDC106, DHRS12

Down-regulated or lower (18):
- ALOX5AP (arachidonate 5-lipoxygenase activating protein)
- ANKRA2 (ankyrin repeat family A member 2)
- ARID4B (AT-rich interaction domain 4B)
- ATP1B1 (ATPase Na+/K+ transporting subunit beta 1)
- GFAP (glial fibrillary acidic protein)
- HUNK (hormonally up-regulated Neu-associated kinase)
- HUS1 (HUS1 checkpoint clamp component)
- KAT8 (lysine acetyltransferase 8)
- KCNMA1 (potassium calcium-activated channel subfamily M alpha 1)
- KIF17 (kinesin family member 17)
- L1CAM (L1 cell adhesion molecule)
- NPAS1 (neuronal PAS domain protein 1)
- NR2E3 (nuclear receptor subfamily 2 group E member 3)
- OR10J1 (olfactory receptor family 10 subfamily J member 1)
- PIGF (phosphatidylinositol glycan anchor biosynthesis class F)
- PMS2P5 (PMS1 homolog 2, mismatch repair system component pseudogene 5)
- PPP6R1 (protein phosphatase 6 regulatory subunit 1)
- ZNF329 (zinc finger protein 329)
